Organism: Mus musculus (genes given as human orthologs)
Source: ChEA3 benchmark signatures
Content: genes that go down after a single transcription factor is knocked out, knocked down or overexpressed (GEO study)

Genes (350):
GNG10, NDUFB11, PPDPF, HDDC2, TK1, RANBP1, TRIM59, TPM4, TMEM256, ECI1, MRPL14, FKBP9, KRT20, RHD, NSFL1C, RRM2, CSTB, CCT2, SLC35B1, CFL1, PSMA7, CCT5, ERMAP, RPL39, CDK4,
APOE, RANGRF, PFDN1, GCLC, H3-3A, GLRX, XIST, APEH, CRIP1, ARPC3, APOM, TIPIN, FNTA, ACSL5, SAR1B, FGB, PABPC4, COX5B, BEX1, ATP5F1C, CTSD, NXPE2, ATP5F1E, SLC29A1, PRC1,
RPS27L, HSP90B1, TFDP1, KIF22, PSME1, GYPA, LBR, ACKR1, PAIP2, TIMM23, CCNA2, NT5C3A, NOP56, STARD10, NME2, EEF1D, ALDOB, HADH, COXFA4, NDUFS8, NUDT19, EMG1, PPIA, ATP6V0E1, S100A9,
CREG1, NDUFS5, ATP5PO, ASAH1, CDK1, EFHD2, LATS2, TUBA4A, SDHD, FBXO5, NDUFB3, KRT8, ARF5, BLVRB, IFI30, HMGB1, GCAT, TECR, TIMM8B, AMD1, CDC20, BIRC5, RPLP0, NDUFC1, PRDX1,
GPS1, MNS1, PPBP, SLC25A4, MCM7, MTM1, HNRNPF, NDUFA6, ACADM, SLC40A1, GSTM5, DAZAP2, ACP1, MRPL16, NDUFV2, PIGQ, TCEA1, NFE2, TRAPPC1, SNRPD1, GMNN, SLC25A37, SLC25A38, PPA1, NHP2,
AURKAIP1, HMBS, ATP5PB, FKBP3, RPL22L1, IFT140, NR1I4, FLNB, ORC6, FEN1, TSPO, ABCB10, AQP1, JPT1, PCNP, TMX1, NDUFA5, TALDO1, CST3, BEX3, HAUS4, ERH, PHETA2, RNASEH2B, SELENOP,
GCSH, RPL22, HACD1, CSTF2T, APOA2, SLC4A1, NME4, ANAPC5, VAMP8, CDC34, ETFB, NIPSNAP1, SPCS3, NDUFB9, GOLM1, RBP1, COX6B1, TRIM10, HEBP1, RRM1, MAGOH, RNH1, ATP6V1F, ATP5MC1, DSTN,
APOA1, MTARC2, TMCC2, GRPEL1, RGCC, CD5L, HSPD1, MRPL40, KLF1, HSPA8, COX20, EIF2B4, CTSZ, SERPINA6, GPX4, LMO2, HINT1, IPO5, APOC2, VDAC1, PSPH, RBP4, TYMS, NME1, PNPO,
HAUS1, MANF, HPX, GALNT1, HEMGN, ACAT2, MDK, PPIB, PAH, ISCU, OST4, POMP, ORC5, UQCRC2, EIF4A1, MAD2L1, SLC25A5, PRDX2, WDR82, TCEAL9, DTYMK, PSMB3, ALB, PSMA4, LAMP1,
UQCR11, PCBP2, TCEAL8, PCNA, PSMD8, DEK, GLUD1, CSE1L, PHB2, RPS27A, CDR2, C1QTNF12, UQCC2, SRP9, LGALS9, DCTPP1, SNRPE, SNRPD2, ECHS1, NUDT1, RPS7, KEL, SPCS1, STT3B, ACP5,
PICALM, SDHB, CRTAP, CTSB, QDPR, SERPINF2, COX7A2, HMGB3, MKI67, GID8, BCCIP, GSTP1, MCM6, PSMB7, SP3, MKNK2, ICAM4, EXOSC7, NDUFA12, CYBA, ASF1B, UQCRFS1, ATP5MC3, SSRP1, ISYNA1,
RP9, SLC43A3, HMGN1, ARL6IP1, NEDD8, MGST3, EIF5A, SUMO2, CETN3, PNP, CCNB1, PSME2, SERPIND1, ATP5MK, PTMA, TKT, MRPL12, RABGGTB, IL2, RPA1, PSMD2, SNU13, RPL35, H4C3, RPS4XP3,
QPRT, ATP5MF, TIMM13, AHSP, ANP32B, ATIC, SERPINA10, UBAC1, MRPS24, METAP2, CKS2, S100A8, HNRNPU, UROD, CACYBP, CCT7, RPL7A, NT5DC2, NSMCE4A, TST, ANAPC13, PRPF8, PSMC3, DHRS4, PDCD5,
CANX, LPL, FAM111A, LIG1, PIN1, APRT, TMEM14C, POLR2B, UBE2C, PSMD5, KCNN4, DPY19L1, POLR2L, TOP2A, CCNE1, VCP, PTGR1, NONO, ABRACL, LSM3, CCNB2, AADAC, DDX3X, HSPH1, CHCHD10

Experiment: SP3 DEFICIENCY MOUSE GSE9124 CREEDSID GENE 637 DOWN
